Gene set: BRD-K93335719
Species: Homo sapiens
Database: Harmonizome dataset LINCS L1000 CMAP Chemical Perturbation Consensus Signatures
Set type: small molecule perturbation
Association: gene-small molecule associations by differential expression of gene following small molecule perturbation
Measurement: gene expression by L1000 assay

Increased expression (269):
RPL39L, DEFA6, CPEB1, BCL7B, FIS1, FAM50A, LGALS9, BIRC7, IL3RA, PCBD1, SFRP1, DRAP1, PROM1, PRCP, BEX4, MORN1, GNL1, NELFA, A4GALT, BCL2L10, TBX19, PMM1, FBRS, SLC16A8, NME3,
CSNK1E, PEX16, SELENOW, TRPV6, SIX5, CD63, MPST, ARHGEF2, STEAP1B, PTCD1, RPL10, ABCA7, MYL6B, NUP205, TAF15, TSR3, MTMR1, PLTP, PLEKHA1, P2RX1, CTDP1, CUL9, DHTKD1, RASGRF1, PICK1,
HAUS7, ESPN, CFAP70, CCKBR, MAG, NLRP2, CD28, MAST2, KCNG2, SLC22A5, MPI, MFSD12, CYP2W1, KCNQ1DN, ACADS, IGF2BP3, CETN2, RTL8C, PNMA8A, ALDH1A2, MATN4, SAMD14, NUDT18, EMID1, YEATS2,
TAPBPL, EFCAB6, SREBF2, LTBP4, ZSCAN18, PSEN2, SERPINB6, UCK2, NCKAP1L, TUBBP5, SIRAL2, DNPH1, GUCA2B, ARL6IP4, FAM174C, PRLR, ARHGAP21, TAF10, AKR7A2, RBPMS, MELK, CLCA4, GALC, TMED3, GALT,
SLC27A6, ROM1, FBN2, ARL2, RYR1, DDOST, TUT1, TUBA4B, ANKLE2, MAN2A1, TCTN2, SIGIRR, NIPSNAP1, CUL7, FAM182A, KNTC1, RAPSN, TBL2, POLH, PGGHG, VIM, PRRG4, SFI1, DCSTAMP, LMAN1L,
ADGRE5, TUBGCP2, TRMU, SAP30BP, ENTPD2, PAOX, MICALL1, TPM2, NUBP2, MICAL1, ATP2B4, DHRS11, TRPC4AP, HLA-B, CHST11, FLAD1, ADCY7, GDF5, TBX6, FES, CHRNA3, SSR4, UBTD1, ADORA1, DNAI1,
PDK1, TTC17, COBL, PRKCQ, LRBA, EDRF1, OGFOD3, HRH2, SLC18A3, EGLN2, CRAT, TAPT1, CES3, BIN1, VPS11, SHFL, SPINT2, PYY, ITM2C, DUSP10, PBXIP1, KRT9, PMF1, APOE, DLEC1,
LRRFIP1, LAX1, SPEG, PDE6B, TRPC2, PFKP, KLF6, ABCG2, R3HCC1, CST3, ACAP1, CNIH3, LAMP2, HSPB1, ARMCX2, VCX2, RNF24, PLCD1, STARD3, CYBC1, LRRN2, DNAH7, CHRNA10, GP1BA, C11orf21,
ADCYAP1R1, KXD1, GRB7, COPS6, REPIN1, UBA7, DRICH1, RHO, FADS1, GOLGA3, IL2RG, PTPN6, SRI, LMX1B, ARHGEF10, KCNN3, NFIC, CDK18, HAUS5, FN3KRP, MIIP, UBXN7, ODAD2, ARF5, MMP26,
MAP4, NECAP2, TLX2, IL12RB2, PDIA5, PGBD5, METTL25B, NT5C, ECH1, TRRAP, RASSF1, MGST3, IL17RA, DSPP, LYST, CDK2AP1, BBOX1, POU2F2, PSMD3, TCL6, CHAF1B, CBX5, P3H3, PHYHIP, KRI1,
GTPBP2, MYOD1, UBL4A, BST2, NOTCH3, POT1, MMS19, VRTN, DDT, RAB3IL1, DENND5A, CHI3L2, PKLR, EMP3, SEMA6C, GALNT2, CDK4, MADCAM1, PRUNE2

Decreased expression (257):
S100A13, BIRC5, REEP5, DNAJB12, NUAK1, EIF3H, RPIA, BTBD8, UQCRB, POLR2K, MMADHC, MTIF2, SGCB, PTPN4, HAL, THBS1, SLC6A1, KRT23, KCMF1, WAC, ABCC8, ADCYAP1, R3HDM1, ITGA1, IMMT,
SLC8A1, WWP1, SYNGR1, STARD7, AAK1, SLC25A15, C4BPB, ACTR2, GHR, MTDH, COX6C, OR6A2, POU4F1, CHMP3, GGCX, CBFB, AZIN1, ITIH2, ATRNL1, CRISP1, NDST3, AADAC, MPP3, PTPN21, SH3GL2,
RNF103, EBAG9, CES1, ACAT2, PUM2, SPAST, CNIH1, HBB, OLR1, PLEK2, KIAA0408, NUP62, MYL12B, HGD, GRM5, ARG1, SLC25A32, LBH, SHROOM2, DEFA4, DHPS, ACTR3, YME1L1, GPRASP3, SHOX,
AFDN-DT, CA10, DLEU1, CMPK1, FOXA1, NR1I2, CBLB, PEX13, SUPV3L1, DNMT3L, NAPG, CHRM2, KCNAB1, CCL20, CCDC88C, HBD, FTO, G6PC1, PNPLA4, MTTP, TGOLN2, ELOC, YIPF4, CCL16, PDLIM5,
EDDM3B, ROBO1, OBI1, KCNB1, FAM3C, KNG1, LINC00574, KDM4A, CGGBP1, SCRN3, HSD17B1, SNRNP27, LINC00667, ANKRD12, UBXN2B, ZNF37BP, NUDT3, GALR1, RORA, PARVA, MARCKSL1, NFYB, FERMT1, PEX5L, ACSL1,
PTGER2, ABCB4, STEAP1, DCAF17, PDLIM3, STXBP5L, ADAM7, C17orf75, NAA50, ENC1, EMP2, DACH1, SERPINA7, ATP10B, SCN7A, TM9SF2, CHRM3, GRIK3, CDH13, ZNF419, SMC1A, KRTAP1-3, NR2F1, MYBL1, PRKAB2,
ANKRD36, SPAG1, ZNF134, SCAI, NPTN, TIMCC, ZNF180, SUCLG1, ASXL2, SNX16, MRPL35, CPB1, ASGR1, PABPC3, CREB3L1, MBL2, EBNA1BP2, SOX5, COL6A3, HTR2A, PAH, FPR2, SV2B, DEK, CRIP2,
SERPINC1, PREPL, CCNI, ITFG1, RTF1, ARL15, ZFAND1, PYGO1, IFNA21, CHST7, LDHA, MATN3, ACTA2, OMD, DEFB126, DECR1, CPN2, ANKH, AGO4, SKAP2, EDIL3, SGCG, ZNF460, GNG3, NACA4P,
TIGAR, HP, ZNF606, SPR, SRD5A3, EPB41L5, CLEC7A, POPDC2, ALDH7A1, GNA14, HNRNPA2B1, ADARB1, ATP6V1A, PWAR5, ALDOB, TAF2, RGS17, PAICS, ETFDH, CDC42EP3, DCC, HADHB, PHF20L1, STEAP4, ABCG5,
LINC01278, HERC2P3, SULT2A1, NDUFA8, MFN2, XYLT1, HPR, ACSL6, RAD21, KIF15, RAPGEF4, GAS2, CEL, INSM1, GRIK2, CD302, TMEM35A, ADAM22, NCALD, DCN, ATP6V1C1, HOXA10, STRAP, B3GALT2, GADD45A,
ARHGEF12, UBE2V2, AMBP, ALB, ARF4, CYP2C9, ARK2N
